# Circuits Nek6 Transformed Super-Enhancer-Independent GSE87320 1

Organism: Homo sapiens
Source: Enrichr library RNAseq Automatic GEO Signatures Human
Set type: genes differentially expressed between conditions of a GEO RNA-seq study

Up-regulated or higher (250):
STARD9, LEF1, ICOSLG, RP11-30L15.4, STAR, EIF4HP2, TPRG1, ANKDD1A, ZNF439, IMPA2, CACNA1E, HERC2P9, AC006042.8, CLMP, RASAL1, OLFML2A, CALB1, ARHGAP33, ZNF682, AC008074.1, MFAP3L, ACOXL, WHRN, MT-ND4, PIGZ,
PXYLP1, AGAP14P, OAT, MTATP6P1, CSRP2, SFXN2, SMG1P1, CHST3, GSTA4, SETD6, NAV3, TMEM200A, OR2T2, CD160, BTBD6P1, ADARB2, CXCL10, SFXN5, GALNT12, ANKRD20A4P, PMFBP1, SERPINB10, C1orf198, NSUN5P1, CD7,
UBAP1L, E2F7, TMEM178B, DSTYK, WFS1, SPDYE11, CCDC150, C22orf23, ZNF397, TEN1-CDK3, LURAP1L, CCDC85C, ORC6, RP11-9J18.1, PIM1, SPDYE9, TTLL9, GPC1, SMCO4, HOXA1, ABAT, CLEC11A, TMEM213, TTC7B, CIITA,
CDON, BLOC1S5-TXNDC5, NPM1P26, NAV1, NUDT7, RP11-47I22.4, SPDYE21, GTF2IP12, NPIPB9, SLC2A11, CATSPERH, AGAP5, IMPDH1P10, ZNF528, HEY1, H2AZP3, MXRA7, PIP5KL1, CDCP1, MAPK8IP3, TMEM150A, TBC1D3L, PAQR6, NHLH1, OR5H7P,
AC025335.1, PLXDC1, RP11-206L10.2, PDE3B, MAPK8, BICRA, PDE4D, CES3, PFN1P2, MMP23B, TMEM198B, AKR1B15, CH17-431G21.1, SLC14A1, BCAM, MYH10, SEPTIN7P2, PIEZO2, CEP95, CROCCP2, TMPRSS9, LRIG2, LHX4, LIN28A, ARHGAP44,
SEMA5A, TECRL, HLA-DPB2, C21orf58, MTARC1, CHST5, KIAA1549L, KCTD13, ITIH2, RIMKLA, ADM2, PI4KAP1, SLC11A2, SULT1A1, TRIM66, PHACTR2P1, RSPH10B2, ST8SIA1, NPAP1, SH2B1, GTF2IP13, SRGAP1, RDH16, NBPF10, SNX7,
ASAP3, SIK1, TSLIG3C, ZNF286B, BCAS3, ZBTB8A, METRN, MRPS17P1, FUT1, ZNF320, C1QTNF6, RPL13AP5, EIF3CL, APOD, SPINK9, HMX3, TINCR, CH17-5A7.1, FGFRL1, CNN3, PDZK1, CDH11, TMEM117, LPL, MEGF8,
MROH1, SIRPA, NSMCE3, CPA4, DACT3, SCGB3A2, CPLANE1, BP-2189O9.2, GOLM1, CNR1, SULT1A4, DPH7, NFATC4, PCSK5, ADGRL3, RP11-152F13.13, CYP4F8, DRC3, BDH1, MIR9-1HG, PRXL2A, ACACB, FAM157A, TXK, RP11-114M5.1,
AL136097.1, EPB41L4A, HYI, AFG3L1P, TMEM236, RPL32P3, FOXP1, RP11-235E17.2, PDE6B, PDZD2, RPS6KL1, DUSP15, GOLGA8B, SLC28A2, LRRC75B, UNC13C, LENG8, ZNF8, RP11-804M7.1, ABHD14A, ASB18, TRIB1, TMEM52B, GTF2IRD2B, GPR83,
CICP16, BTBD7P1, PPP1R13B, IGHM, PARD6B, CLK4, SPPL2B, SYT12, APOBEC3A, RP5-994D16.12, EIF1AY, P4HA2, SLITRK5, RHBDD3, FRRS1L, CDH7, PRSS27, TCTN1, LRRC2, MACROH2A2, CUX1, YJEFN3, GABBR1, RP11-291L22.9, RP11-183G22.1

Down-regulated or lower (250):
ABCB7, ABCC4, ABI1, ABTB2, AC096949.1, AC127070.1, ACTR2, ACTR3, AFF1, AIM2, ANTXR2, AP1S3, AP2B1, APBB1IP, APOL1, ARFGEF1, ARHGAP18, ARHGAP23, ARHGAP30, ARHGEF7, ARMC8, ARRB2, ASPHD2, ATP6V1A, B3GNT7,
B4GALT1, B4GALT6, BCAR1, BCL2, BEST4, BZW1P2, C3orf38, C6orf62, CAP1, CCDC25, CCL1, CCL5, CCR1, CD101, CD164, CDKAL1, CH17-258A22.4, CH507-42P11.8, CHURC1-FNTB, CLEC2B, CLIC4, COMMD8, COPG2, CRLF3, CSTF3,
CTC-487M23.8, CTD-2116N17.1, CTD-3214H19.4, CYBB, CYTIP, DBNDD2, DCLRE1A, DIAPH3, DIMT1, DPY19L2, DTNA, DTX3L, DZIP3, EEA1, EEF1B2P6, EFHD2, EHD4, EIF2AK2, EIF3C, ELOVL6, ERICH5, EXOC5, FCGR2C, FCHO2, FGF11,
FHOD3, FILIP1, FKBP15, FRG1EP, GALNT7, GAS7, GBP1, GIMAP4, GLUD1, GNG2, GNPDA1, GOLGA7, GOLGA8H, GPR65, GRB2, GRK3, H2AC19, HCST, HGF, HK1, HK2, HMGN4, IDS, IFI16, IFIT5,
IFITM1, IGFBP3, IL12B, ISY1, ITCH, JADE2, JAG1, KANK2, KCNN3, KDM1B, KIF2A, KL, KLF10, KLHL13, LCN10, LDHA, LGALS8, LHFPL1, LIMA1, LNPEP, LYN, LYPLA1, MACROD2, MANEA, MAP2K1,
MAP3K1, MAPRE2, MARCKS, MBNL2, MCTP1, MCU, METAP1, METTL5, MFSD2A, MMRN1, MNDA, MOB1B, MSMP, MSN, MTHFD1L, MTPN, MYO1E, NAMPT, NCOA7, NEK7, NHS, NIBAN1, NLRP14, NPM1P35, OAS2,
P4HA1, PARG, PDK1, PDK3, PDLIM2, PDLIM5, PEDS1-UBE2V1, PFKFB3, PFKFB4, PFKP, PGK1, PHF20, PLCH1, PLEKHA2, PLS3, PNP, POF1B, PPM1M, PRKAA1, PSMG2, PSPC1P2, PTAFR, PTENP1, PTGR3, RAB11A,
RAB34, RALB, RB1, RECQL, RFX3, RIOK3, RIPK2, RP11-1035H13.3, RP11-302M6.4, RP11-343C2.11, RP11-463D19.2, RP11-514P8.7, RP11-574F21.3, RP11-589F5.4, RP11-705C15.2, RP11-717K11.2, RP11-83J16.1, RP11-887P2.3, RP11-949J7.8, RPL13AP25, RPS3AP5, RXRA, SAMD9, SEL1L, SEMA3A,
SERBP1P5, SFR1, SGPP1, SH2B3, SLC12A3, SLC16A3, SLC41A2, SLFN12, SMAD7, SNRPFP1, SOCS3, SPAG1, SPTY2D1, STK4, SVIL, SWAP70, SYK, SYS1, SYT11, SYTL3, TBC1D1, TBC1D4, TCN2, TMED5, TMEM238,
TMEM265, TMEM51, TMEM92, TMF1, TMX4, TNFRSF10C, TRIM47, TXNDC9, UBA5, ULK4P1, UNC119B, USP12, USP32, USP41P, USP6NL, VASP, WDFY1, WWP1, XRCC6P2, ZFP91-CNTF, ZNF322P1, ZNF689, ZNF697, ZNF706, ZNF81

Study: GSE87320
